# AA-28-PM33_10uM

Organism: Homo sapiens
Source: Harmonizome dataset NIBR DRUG-seq U2OS MoA Box Gene Expression Profiles
Set type: drug perturbation
Association: gene-drug perturbation associations by differential expression of gene following drug perturbation
Measurement: gene expression by RNA-seq

Dose=10uM, Cromolyn, Mediator Release Inhibitors targeting S100P (Novartis, 2882)

Increased expression (1):
- PSMD12 (proteasome 26S subunit, non-ATPase 12)

Decreased expression (1):
- VPS8 (VPS8 subunit of CORVET complex)

Link: https://pubchem.ncbi.nlm.nih.gov/compound/2882
